MAP3K14 knockdown 96h HT29
Homo sapiens, Enrichr library L1000 Kinase and GPCR Perturbations

Set type: genes differentially expressed after knockdown, knockout, mutation or overexpression of the named gene
Resource: https://clue.io/

Up-regulated or higher (300):
ACR, ACVR2B, ADGRV1, AIPL1, ALOXE3, ANKRD34C, ANO10, ANXA2P3, APBB3, ARFGAP1, ARFGEF2, ART1, ATF5, ATP6AP2, B4GALNT1, BEAN1, BMPR1B, BTBD18, BTN2A3P, BTNL2, CABP5, CACFD1, CACNA1E, CARD10, CASP10,
CBFA2T2, CBX8, CCDC177, CCDC9, CCR8, CD58, CD84, CDC25B, CDC42EP2, CDK20, CDK5R2, CDKL5, CENPA, CEP41, CFAP74, CHD5, CHRNA2, CNGA3, COL4A3, COPB2, CSNK1E, CTC1, CTNNAL1, CTSL, CUL7,
DAB1, DDX27, DENND2D, DFFA, DLG3, DLGAP2, DLGAP4, DMRT1, DNM1, DOCK5, DOCK6, DSCAM, EAPP, EBP, EDA, EML2, ENTREP2, EPHB2, FAM234B, FAT1, FBXW10B, FFAR3, FGF23, FLJ21369, FOXL2,
GABRG3, GDI1, GH2, GHRHR, GJA9, GLRX, GNAO1, GNB3, GNB5, GNG13, GNRHR, GOLGA1, GOLGA5, GPLD1, GPR75, GRIK1, GRIN2B, GRIP2, H2BC21, HDAC11, HECW1, HEMK1, HERPUD1, HES2, HHIPL2,
HOMER2, HOXA2, HPCAL4, HTR1A, IFNA10, IFNA14, IFNA2, IFNA21, IFNA4, IFNA7, IGH, IGKV1D-8, IGLV6-57, IL1B, INE1, INPP5J, INPP5K, JHY, KCNA1, KCNA2, KCNK15, KDM6B, KIAA0509, KIAA1654, KIR3DX1,
KLHL18, KLHL29, KLHL9, KRT83, KRTAP4-7, LAGE3, LBX1, LHX3, LINC00588, LMX1B, LOC100130331, LOC100130741, LOC100131298, LOC100131532, LOC157562, LOC257152, LOC284244, LOC441204, LONRF3, LRFN3, LRRC37BP1, LRRC8E, LRTM1, LUZP4, LY9,
MACF1, MAGEL2, MAP3K9, MAST1, MED13L, MED8, MED9, MIP, MPP2, MRPS16, MSH4, MSR1, MTHFD2, MYCNOS, MZF1, NAA11, NCKIPSD, NCR2, NECAB3, NHLH1, NME6, NOS3, NPAS3, NPBWR2, NPC1,
NR6A1, NRG1, NRG2, NSUN7, NTSR1, OR10C1, OR12D3, OR2H1, OR6A2, OR7A17, OR7E24, P4HA2, PCBD1, PCDHA9, PCDHB1, PCYT1B, PDE11A, PDE1C, PDE6C, PDE6H, PDGFA, PFKFB2, PKDREJ, PLOD3, PORCN,
POU6F1, PPFIA3, PRAMEF12, PRKCQ, PROZ, PRPH2, PRY, PSG1, PSG9, PTPRT, RAB1A, RAB6B, RAP1GAP, RARB, RASGRF1, RBM12, REEP2, RFX3, RHO, RNF208, RNF5, RNH1, RNPS1, RPE65, RPS6KA6,
RRAGB, RRP9, RUSC2, SCAND2P, SCAPER, SCN7A, SEC13, SEMA4F, SEZ6L, SH2D3A, SLC16A3, SLC22A13, SLC25A4, SLC25A46, SLC28A2, SLC35C1, SLC35F6, SLC35H1, SLC49A3, SLC7A4, SLC8A1, SLIT1, SMG6, SNX29, SP4,
SPAG4, SPDEF, SPP1, SPTSSA, SRY, SSX7, SUGP1, SYT13, TAAR2, TAAR3P, TAS2R13, TAS2R4, TBR1, TBX2, THPO, TMEM161A, TMEM8B, TNFAIP3, TNNI3K, TRD, TRHR, TRIM3, TRPM2, TRPM3, TRPM6,
TRPV5, TTC22, TXNRD1, USH2A, USP6NL, VAV2, VN1R1, VPS39, VPS53, WDR48, WNT2B, WRNIP1, XCR1, ZNF154, ZNF221, ZNF235, ZNF274, ZNF280A, ZNF287, ZNF3, ZNF337, ZNF442, ZNF446, ZNF507, ZNF550

Down-regulated or lower (300):
GLMN, RITA1, CLSPN, BLTP3B, EZH2, NACA2, CRACDL, PPP1R12A, CDKN2A, ALG6, PPIA, CEP97, PLK4, PSPN, MSH6, RPS29, RPS20, GAPDH, POLD3, ZNF839, RPS18, ADAM5, MFAP3, CSRP1, PSMC3IP,
DRC3, MTSS2, HIF1AN, GCFC2, OPRL1, KRT19P2, WASHC5, S100A6, SYDE1, H2BC15, FAM224A, POU3F1, WDR4, CDK13, DLGAP1, EEF1A1, PMS2P3, EDRF1, PDX1, SLC75A1, JADE2, HOXA5, QSER1, RPS23, SCLY,
ATAD3A, MRPS2, HOXD12, POM121L2, SUZ12, PRDM11, TMEM109, ELP1, LY6G6E, PDS5A, CPSF6, PTGS2, VSX1, GLRX3, GCDH, HOXB8, DRD3, PIAS2, INSRR, C16orf95, MXD4, ZBTB17, SLC18A3, NCLN, DDAH1,
CHAF1A, PPP1R2C, SH3PXD2A, ADGB, TRBV10-2, NUDT1, RPS4X, BIRC5, MROH9, GP6, UBE2D2, MYC, CCDC85C, SPEF1, FBXO7, ATP2B3, MCM3, GPR32, KCNH4, PISD, H2BC12, CEBPB, GET1, LPAL2, RPL41,
HSPA1A, RPS10, CNOT9, RPS27A, GATA2, GSTCD, CFAP46, TRMT61A, DIMT1, PDHX, FSTL4, P2RX3, KIF11, RPSA, GRIK4, KIF20B, ATP6V0B, NTN3, RPS3A, CCDC28B, TM9SF3, GNAT3, ASF1B, MBL1P, NUP85,
CACNA1I, S1PR2, MLL4, FAM90A1, POLR2A, GON4L, CNGB1, WAPL, EDDM3A, ROS1, DNAJC16, RPL27, KSR1, NOP16, RPS12, HOXA10, GPR6, RNLS, FOXE3, DCAF1, ATP6V0A2, MAGOH2P, CPLX2, TCOF1, SKA1,
FHL5, CACNG5, ZNF613, CDK19, CUL5, IARS2, LRRC75B, PTPN1, POFUT2, C9ORF38, BMP3, KANSL3, SPATA31C2, HDAC3, MRPS34, SETDB1, DHX29, FLJ13224, ARMC7, SLC52A1, EEF1G, HGC6.3, POLR2I, NOP56, NENF,
FANCA, SORBS3, PRO2964, EXTL1, NECTIN1, UCP3, IFT54, DUS2, MUC7, TTC12, NBR2, KIF2C, DGKE, ZNF696, FNDC8, MTF2, HADH, DDX28, RPS14, NRAS, RPS27, SLC16A8, PUF60, RPL30, CNGB3,
RPS6, RPL37, PKD2L2, EDDM3B, EVI5, ERBB3, TIMELESS, KCNAB3, RBM34, LRCH4, PCDHGA11, PCDH11X, AZGP1P1, LGALS8, CRYBB2, KIF2A, ENOX2, MIIP, MLLT10, BID, CREBBP, SLC35B1, SORBS1, HTR6, TPI1,
IL4, BRCA2, CDY1, RAD51, MRTFA, KLF17P1, MIF, RPL7, CYP2A7P1, DHODH, SLC25A30, RRP8, YTHDC2, HTR7, CAPN11, RIF1, RPS13, ADAMTS8, MRE11, MR1, ESRRB, ACOXL, CDKL1, RBM19, MED25,
PARP1, GAD2, NOL10, RPLP0, MAGEB4, KDM4D, HOXD13, ATXN7L1, MTNR1A, MYCBP, AKAP4, TNIP1, OPN1SW, G3BP1, LPCAT3, RFC2, AKAP3, LOC100287483, MTNR1B, ICMT, TRPC2, RPL39, LOC400084, NCAPH2, NOVA2,
POM121, RHEB, WDR77, CYCS, IPO9, ADRA1A, BRF1, KIF24, AGBL2, RPL32, PRKACG, SOS2, SAA3P, UBOX5, RUVBL1, RPL7A, NUP93, GIPR, PUS1, NFKBIB, BCL7B, RPL23A, CDC23, RPIA, LOC100294145
